Gene list: bleomycin DB00290 human GSE3598 sample 3587
Species: Homo sapiens
Database: Enrichr library Drug Perturbations from GEO
Study: GSE3598
Set type: genes differentially expressed after treatment with a drug or compound
Resource: http://www.ncbi.nlm.nih.gov/geo/

Up-regulated or higher (359):
ABCA12, ACO2, ADAM12, ADAMDEC1, ADD3-AS1, ADGRB3, ADGRD2, AFF2, ALDH3B1, ALOX12, AMHR2, ANGPT4, ANKMY1, ANKRD65, ANO3, APBA2, AR, ARHGAP33, ARHGEF11, ARHGEF15, ARHGEF16, ARHGEF19, ASB9, ATP1B2, ATP1B4,
ATP5MC2, ATP5PD, ATP7B, ATRAID, ATXN3, BBC3, BBLN, BST1, C3, C3AR1, C3orf52, CA4, CABP2, CACNA2D1, CADM3-AS1, CAPN10-DT, CASC15, CATX-1, CAV3, CCBE1, CD109, CD36, CDKN1A, CFAP43, CHN2,
CHP1, CHPT1, CHRNA6, CHRNB2, CLCN7, CLUL1, COL6A1, COL6A3, COL7A1, COXFA4L3, CRABP1, CREB1, CRISP2, CRISP3, CRYAA, CSF2, CST8, CTSLP2, CUZD1, CXCR2, CYP7A1, DAGLA, DDN, DDX25, DFFB,
DHRS1, DHX34, DKK4, DMRTA1, DOC2B, DPP10, DUSP18, DYNC2I1, DYNLT3, EBF4, EGFL6, ELOA-AS1, EML6, EMP2, EOLA1, EPHB3, EPYC, ERV3-2, ESRP2, EVPL, F7, FASN, FBXL19, FCGR1A, FDCSP,
FGF11, FGF16, FGF3, FHL5, FOSL1, GALR1, GBP1, GDF15, GDF9, GJB3, GKN1, GNLY, GPAA1, GPD2, GPR84, GPSM1, GRIA1, GRID2, GRIK3, GRM2, GSC2, GTF2E2, H2AC15, H3C11, H4C8,
HAB1, HAO1, HEBP2, HIC1, HLA-B, HS3ST1, HTN3, HTRA3, IFT20, IGFALS, IL1RAPL1, IL22, IRX4, ITIH3, JAZF1, KCND1, KCNG1, KCNJ16, KCNJ6, KCNJ9, KCNQ1OT1, KCNT1, KIAA0825, KIF5C, KIFC2,
KLK7, KLRF1, KRT37, KRT9, L3MBTL4, LANCL2, LCLAT1, LEFTY2, LGALS2, LHX3, LHX9, LINC00563, LINC00673, LINC01590, LINC01619, LINC03033, LMBR1L, LMO3, LMX1B, LOC100130950, LOC100288152, LOC100505728, LOC100506472, LOC100507311, LOC100653005,
LOC101060157, LOC101927181, LOC101929164, LOC145678, LOC153682, LOC158863, LOC647070, LOC729461, LRP5L, LRRC23, LRRC8E, LSM7, LY6K, MAFF, MAGEB4, MAP4K3, MAPK8IP2, MATCAP2, MBL1P, MBNL1, MEN1, MIATNB, MIMS2, MKRN3, MMP20,
MNMIP1, MOB3B, MPV17, MROH7, MS4A14, MS4A4A, MSX2, MTTP, MUC5AC, MYCT1, MYO1B, MYO3A, MYO5C, N4BP2L2-IT2, NCAPD2, NCEH1, NECAB3, NEK3, NELL1, NOTCH3, NPPA, NPSR1-AS1, NXPH4, OLIG1, OPRPN,
OR1F2P, OR9A1P, P2RX3, P3H3, PAX7, PCDH18, PCDH8, PCDHGC3, PCSK1, PDE6H, PDP2, PGAP1, PITPNM2, PLA2G1B, PLBD1, PLEKHB1, PLG, PNKP, PNMA3, PPEF1, PPEF2, PPM1E, PPP2R2B, PRDM5, PRELP,
PRMT8, PRR11, PRRX2, PRSS2, PTGER1, PTGIS, PTPRG-AS1, PWAR6, PYDC1, PYY2, RAB26, RAPGEF4-AS1, RAPGEF5, RARB, RARRES1, RASSF6, RBMY3AP, RBP1, RHCG, RIMS2, RNF112, RNF150, RNF19A, RNU5A-1, ROGDI,
ROPN1L, RRAS, RYR2, S100A10, S100A14, SACK1E, SBSPON, SCAMP5, SCG2, SCG3, SELE, SEMA4F, SERINC2, SERPIND1, SETDB2, SFRP2, SHC2, SIGLEC17P, SIGLEC9, SLA, SLC12A3, SLC22A1, SLC22A11, SLC22A14, SLC45A1,
SLC4A10, SLC67A2, SMAD4, SMCP, SNAP25, SNCB, SNHG28, SNX22, SORCS2, SPATA7, SPTB, SPTBN5, SSH3, SSTR1, STAM, STARD3, STN1, SUGT1P3, SYNC, TAS2R4, TBC1D29P, TBL2, TEDC2, TEKT2, TEX15,
TGIF1, TLR3, TMEM158, TMEM35A, TMEM63C, TMEM88, TNR, TOX, TRAPPC14, TRH, TRIM15, TRIM17, TRIM49, TRPV1, TSNAXIP1, UBQLN4, UBXN2B, ULK2, UMOD, USP28, UTS2R, VPS37C, VSNL1, VWA8, WWTR1,
XPC, YWHAH-AS1, ZFAND3, ZNF157, ZNF221, ZNF763, ZNF862, ZNHIT6, ZSWIM8-AS1

Down-regulated or lower (241):
CUL7, EDN3, LRRC55, CNTN2, OSCP1, CRISP1, MLLT3, ISLR, B4GALT5, ZNF75D, SLC38A12, ANKRD49, RFPL1, TMEM8B, TENM1, SLAMF8, CEP126, BTNL8, TMEM216, DNAJC2, GPR34, SKP1, SEC23IP, FRMD6, SLC39A2,
HPS4, ESR2, H4C2, FBP1, ZNF2, NDC80, RGR, NUTM1, ECM2, CHM, CR1, TTYH2, CDC14A, GSK3A, PIH2, GLCCI1, FTH1, ID1, ZIM2, SPATA1, LPXN, CST4, PDZD7, MAGEA1, KCNA4,
ZNF853, CAT, ARID4A, CDADC1, DNAJC24, HAUS4, TMED8, PRM2, TRAF6, OPA1, TENT2, PITX1-AS1, DCPH1, HSPA8, MTHFR, COPS3, LINC00654, CPED1, GPRASP1, SLC9A1, PNMT, MTHFD1, CTAGE1, FKBP9, SCGB1D1,
LINC00899, NMBR, TMPRSS15, REPS1, LINC00556, CAAP1, GPR55, M1AP, NMUR2, DNM3OS, AOX1, DYNC1I1, DSE, PCDH17, KCNN1, BTRC, JKAMP, PHOX2B, SARNP, SCNN1A, FAM229B, RAD50, RLN1, CACNA1A, LOC388692,
TPX2, SLC38A2, SLCO2B1, LYRM4, SOAT2, ABCC9, HSPB6, PAIP2, SIGMAR1, HTR1A, WDR47, PRSS3, TPTE, FCGBP, MYRF-AS1, CD244, ARL4A, MYOM3, REM1, FLJ13224, CENPA, ZNF616, KRT2, RBMY1A1, MAGEB2,
LBH, PARPBP, RGS12, OR3A1, DHX16, ISLR2, OTUB1, PHF13, YOD1, TRAPPC10, AGTR2, NXPH3, CACUL1, DNASE1, CASS4, NELFB, ZIC1, OSGIN2, GPR31, ADRA1A, LAIR1, AIRIM, HAPLN1, TLR4, ITGA3,
KLK11, MAP3K2, CRTAM, PSG10P, KLK6, FPR3, MRLN, ARRDC1, PSPN, TDO2, PEX11A, THG1L, TUBE1, RPL41, NUP93, RAD23A, ANTXR2, CALU, CNOT6L, NLRP1, LOC728061, PLEKHA2, GZMK, UNC93A, KCNT2,
CNST, CHRNB4, TSPOAP1-AS1, COL4A5, PVT1, AGRP, GNRHR, CHMP4C, TMEM258, FFAR2, SUCO, ATP6V1B1, EFNA1, ADAMTS8, SLC17A5, AKAP6, RAB5C, CCDC126, THRSP, CCR8, TJP1, ZNF3, COL23A1, HBG1, CNMD,
SCN1B, PBX2, ZCCHC14, LINC01426, BTBD8, PTGER2, MTHFD2L, TCAP, PGLYRP4, APOC4, FAM168A, NUDT21, PARP12, SDC2, METRNL, GTF2A2, CCDC136, TAF8, S100G, TSHZ3, THAP9-AS1, MAGEL2, JMJD4, THBS1, KRT80,
TMEM150C, EPHA7, KEL, USP46, NAA30, RORA, CHRNA2, ST6GALNAC5, GRM6, GPR20, USO1, CFAP410, PDE4C, RBM18, CLEC3A, TRAPPC6B
